LJP009 HEPG2 24H-sirolimus-10
Homo sapiens, Enrichr library LINCS L1000 Chem Pert

Set type: genes differentially expressed after treatment with a drug or compound
Resource: https://clue.io/

Up-regulated or higher (77):
ORMDL2, LRP10, PPARD, RBP4, TSPAN13, LEPROT, RNASE1, BICC1, EGR1, RGCC, NT5E, IER3, POSTN, DUSP6, AOPEP, EFHD1, KRT7, TACSTD2, CTSB, RBKS, TUBB6, AQP3, ABCC3, KRT14, MMP7,
TNFSF10, MET, CD9, COL6A3, CHN1, TGFBI, TFPI, TGM2, PHLDA2, EFNB2, SERPINE1, PLAU, QPCT, CCN2, PERP, MMP12, MAP1B, DAB2, NNMT, MMD, CLTB, BNIP3L, FOLR1, DSP, TIMP1,
WNK1, COL1A1, TGFBR2, MGLL, FHL2, CHGB, KRT15, ITGB5, GPRC5A, TNFRSF21, DUSP5, GLRX, DEPP1, PNKP, TM4SF1, INHBA, TFAP2C, KDM5A, ATP9A, PDZK1IP1, CCN1, VCAN, GNS, EPHA2, MAFF,
MAPK13, SQSTM1

Down-regulated or lower (33):
TOB1 ACAT2 FDFT1 MLEC MPC2 RAD23B PSAT1 ENOPH1 PTP4A1 B3GNT1 MATN2 HMGCR SERINC5 SLC39A8 ESR1 IDI1 CXCL8 SKP2 CALML4 LSM5 GGCT MSMO1 GREB1 GALNT3 FABP1
ADH5 TXNL4B LRIG1 PAICS PHGDH HMGCS1 MPO PSPH
